Organism: Homo sapiens
Source: Harmonizome dataset Tahoe Therapeutics Tahoe 100M Perturbation Atlas
Set type: drug perturbation
Association: gene-drug perturbation associations by differential expression of gene following drug perturbation
Measurement: gene expression by RNA-seq

Increased expression (100):
- LAMC2 (laminin subunit gamma 2)
- TPT1 (tumor protein, translationally-controlled 1)
- PALM2AKAP2 (PALM2 and AKAP2 fusion)
- AHNAK (AHNAK nucleoprotein)
- CAVIN1 (caveolae associated protein 1)
- ST3GAL6 (ST3 beta-galactoside alpha-2,3-sialyltransferase 6)
- ANXA2 (annexin A2)
- RAI14 (retinoic acid induced 14)
- MACF1 (microtubule actin crosslinking factor 1)
- BZW1 (basic leucine zipper and W2 domains 1)
- PGK1 (phosphoglycerate kinase 1)
- IFIT3 (interferon induced protein with tetratricopeptide repeats 3)
- IFIT2 (interferon induced protein with tetratricopeptide repeats 2)
- RIGI (RNA sensor RIG-I)
- ZC3HAV1 (zinc finger CCCH-type containing, antiviral 1)
- TMSB4X (thymosin beta 4 X-linked)
- HSPA5 (heat shock protein family A (Hsp70) member 5)
- ENO1 (enolase 1)
- ATP1B1 (ATPase Na+/K+ transporting subunit beta 1)
- EMP1 (epithelial membrane protein 1)
- HLA-E (major histocompatibility complex, class I, E)
- MEF2A (myocyte enhancer factor 2A)
- HSP90AB1 (heat shock protein 90 alpha family class B member 1)
- TIMP3 (TIMP metallopeptidase inhibitor 3)
- ASPH (aspartate beta-hydroxylase)
- SAMD9 (sterile alpha motif domain containing 9)
- DUSP6 (dual specificity phosphatase 6)
- KDM3A (lysine demethylase 3A)
- SEMA4B (semaphorin 4B)
- BHLHE40 (basic helix-loop-helix family member e40)
- CANX (calnexin)
- AHNAK2 (AHNAK nucleoprotein 2)
- RALY (RALY heterogeneous nuclear ribonucleoprotein)
- ARPC5 (actin related protein 2/3 complex subunit 5)
- KCNK1 (potassium two pore domain channel subfamily K member 1)
- OGA (O-GlcNAcase)
- ARHGAP5 (Rho GTPase activating protein 5)
- NPM1 (nucleophosmin 1)
- HSP90B1 (heat shock protein 90 beta family member 1)
- IFI16 (interferon gamma inducible protein 16)
- STK4 (serine/threonine kinase 4)
- RSL1D1 (ribosomal L1 domain containing 1)
- TPM3 (tropomyosin 3)
- IFIH1 (interferon induced with helicase C domain 1)
- PPP1R15A (protein phosphatase 1 regulatory subunit 15A)
- CALU (calumenin)
- DNAJA1 (DnaJ heat shock protein family (Hsp40) member A1)
- EZR (ezrin)
- CD9 (CD9 molecule)
- CAPN2 (calpain 2)
- TPR (translocated promoter region, nuclear basket protein)
- DHRS3 (dehydrogenase/reductase 3)
- GNAI3 (G protein subunit alpha i3)
- RIOK3 (RIO kinase 3)
- SLK (STE20 like kinase)
- PTTG1IP (PTTG1 interacting protein)
- CSTB (cystatin B)
- DIS3 (DIS3 exosome endoribonuclease and 3'-5' exoribonuclease)
- YWHAZ (tyrosine 3-monooxygenase/tryptophan 5-monooxygenase activation protein zeta)
- CEP170 (centrosomal protein 170)
- CALB1 (calbindin 1)
- MTSS1 (MTSS I-BAR domain containing 1)
- ANXA1 (annexin A1)
- HSPA8 (heat shock protein family A (Hsp70) member 8)
- RRBP1 (ribosome binding protein 1)
- PRPF40A (pre-mRNA processing factor 40A)
- ZFC3H1 (zinc finger C3H1-type containing)
- SDCBP (syndecan binding protein)
- ITGA2 (integrin subunit alpha 2)
- PAIP2 (poly(A) binding protein interacting protein 2)
- IER3 (immediate early response 3)
- DDX5 (DEAD-box helicase 5)
- RPS6KA3 (ribosomal protein S6 kinase A3)
- SDCCAG8 (SHH signaling and ciliogenesis regulator SDCCAG8)
- SULF1 (sulfatase 1)
- SYNE2 (spectrin repeat containing nuclear envelope protein 2)
- RASA3 (RAS p21 protein activator 3)
- ZNFX1 (zinc finger NFX1-type containing 1)
- FAM114A1 (family with sequence similarity 114 member A1)
- SQSTM1 (sequestosome 1)
- PJA2 (praja ring finger ubiquitin ligase 2)
- EHF (ETS homologous factor)
- CEP350 (centrosomal protein 350)
- WARS1 (tryptophanyl-tRNA synthetase 1)
- SEPTIN10 (septin 10)
- MYH9 (myosin heavy chain 9)
- DSCAM (DS cell adhesion molecule)
- ENOSF1 (enolase superfamily member 1)
- EIF5B (eukaryotic translation initiation factor 5B)
- CCDC47 (coiled-coil domain containing 47)
- SET (SET nuclear proto-oncogene)
- DSPP (dentin sialophosphoprotein)
- CEP250 (centrosomal protein 250)
- GOLGB1 (golgin B1)
- IQGAP1 (IQ motif containing GTPase activating protein 1)
- STAT1 (signal transducer and activator of transcription 1)
- SPAG9 (sperm associated antigen 9)
- PARP4 (poly(ADP-ribose) polymerase family member 4)
- AKAP12 (A-kinase anchoring protein 12)
- HERC5 (HECT and RLD domain containing E3 ubiquitin protein ligase 5)

Decreased expression (100):
GAPDH, FLNB, POTEF, RPS21, IL1RAPL1, ALCAM, TMSB10, B2M, HSPG2, PALLD, DOCK5, FNDC3B, DPYD, NDRG1, CYB5R3, HERC4, CD44, RPS6, TGM2, PPDPF, RPLP2, LAMA5, TRIO, FOXO1, IFI27,
SH3BGRL3, CLU, GPRC5A, CEMIP, RICTOR, PDLIM5, RPS8, SLC38A2, RPS19, RPS13, PCDH1, PTK2, DDX60L, IGF2, TINAGL1, LY6E, S100A9, EFHD2, AOPEP, ANKRD33B, TSC22D1, PDE4D, ITCH, MDK, RPS23,
FOXP1, MYO10, MBNL1, DKK1, RPS14, HDAC9, NCOR2, BCL2L1, PTMA, SLCO4A1, RPL11, P4HB, IFITM3, TAPBP, ZCCHC7, DYNLRB1, MRPS6, FTL, FTH1, ASH1L, HMGA1, CDKN2A, HMGA2, PHLDB2, FUT8,
ZSWIM6, APLP2, SHC1, BSG, TAGLN2, CMIP, HELZ2, ASTN2, PKM, RASAL2, RBM39, SERTAD2, MBNL2, NECTIN1, IFI6, RPL28, RPS25, RAB6A, CNRIP1, RPL21, PFN1, WASF2, N4BP2L2, TNS4, DDAH1

Gene set: Gallic acid (hydrate)_Hs 766T
Gallic acid (hydrate) perturbation in Hs 766T cell line (Tahoe Therapeutics)
